Organism: Homo sapiens
Source: ChEA3 benchmark signatures
Content: genes that go down after a single transcription factor is knocked out, knocked down or overexpressed (GEO study)

Genes (320):
CARM1 DNAJB6 FXR1 MIF HCFC1 POU5F1 AP1S2 SOX4 PCNP ACO1 RCN2 EIF3L MRPS30 PSMA5 ARCN1 CHSY1 ACTG1 CCN1 IFITM2 EMP3 NIPSNAP1 SPATS2L PIGY ALDOA GLG1
GTPBP4 HNRNPAB GPM6B ZIC3 CAVIN1 GPR176 COX5B SLC2A1 EBPL PHC1 DESI2 CD24 CD81 PCBP1 MAP2K1 GYG1 USP44 TPST2 GFPT2 DPPA4 PELI1 PGAM1 TRMT112 CPSF3 BOD1
IFITM1 LDHA YBX3 SLC7A5P2 CDC20 RHEB RPL27A MSH3 TMEM158 IMPDH2 C1QBP MT1X MTA1 SIRT1 SHMT2 EGR1 HMGA1 KLHDC3 DUSP19 RPLP1 UQCRQ COMMD7 RPSA EIF5A MAPRE1
IGFBP2 RPL8 RNA28S5 PLEKHG3 JADE1 XPNPEP3 CSRP2 USO1 MT1F HDAC2 ZFAND5 EIF3F SET ALKBH5 FARSB NBPF9 CYBA LAIR1 HSPD1 CGNL1 ADM GAL NOP53 JARID2 F2R
CNMD RAB7A RAC1 AURKA KHDRBS1 CYC1 RPL41 EIF4B RPL24 EIF3B HSP90B1 XRCC6 VIM RAB17 DPYSL2 NMU ZNF581 PAICS PTOV1 YBX1 PSMD1 SRSF4 LSM4 PRMT1 PELP1
TALDO1 SMS MT1H GTF2E2 YWHAH PLAAT3 NUDC GPC4 SF3B4 RPL15 HK1 MT1G PODXL KDM5B PRODH SNRPN RNA18S5 STC1 CCT7 CAMLG PSMD7 USP9X OSBPL10 HSP90AA1 EIF4A1
UBE2M CCT8 RRP7BP MDH1 UQCRFS1 LIN28A PA2G4 EPN1 COXFA4 ZIC2 THY1 BTF3 SRRM1 SYNCRIP TGIF1 MAL2 PPP1R14B NUCKS1 DPYSL3 PIM2 RPL26 ZNF770 CRLS1 UCA1 MAP7
G3BP2 DKC1 LAPTM4B YWHAQ TXNDC17 AKIRIN2 SCD NLGN4X RN7SL1 KCNH6 PABPC1 CCN2 CKS2 QARS CCNA2 APOE MKRN1 GLTP MT1A COX7C NUCLEOLIN PYGL DCP2 ANXA2P2 CDK2AP1
PFN1 MFGE8 CSNK1E DDT TPI1 VASH2 MANF P3H2 TCAF1 BUB1 RPS24 ATP5PD UBE2C RPS15 SLC75A1 MYC RPS29 HSD17B4 TBCA HSPA9 ENOPH1 COX5A CCT2 ITGB1 EIF3E
CKS1B ATIC DDX21 SND1 MIAT EIF4A2 PTAR1 RALA DARS1 SMARCA4 CKAP5 UBE2E2 HJURP TAGLN TMSB4X TRIB1 RPL22 RASL11B MDH2 ACTA1 CMAS H1-0 XPO1 MYH10 PPP1CC
NUP205 TENT5B SDAD1 RAN UCKL1 EEF2 FAM177A1 COX8A MRPL23 FBL ZNF674 TARS1 SSB SOX2 DHX15 SNURF HSD17B12 ELP2 RPL10A VCL RRAS2 AASS SLIRP RPS16 PHLDA1
SERBP1 RPS11 BNIP3 XTBD1 LSM7 SLC44A1 RAI14 SRSF9 PARP1 UGP2 HLA-A PGK1 DNMT3B SEPHS1 CEBPZ BOP1 SH2B3 RPL32 IMP3 ZSCAN10 OAZ1 RPS14 VGF CXADR FOXO1
HSP90AB1 RPS12 KPNB1 TMEM147 RAMP2-AS1 CAP1 PTBP3 TNFRSF21 RMI2 RPS10 SLC25A39 MTA3 RAB5A SALL2 AHCY TKT RPS19 TOP2A CCNI HINT1

Experiment: POU5F1 KD HUMAN GSE34904 CREEDSID GENE 1350 DOWN
